GSE95077 1 V 3 AMILORIDE HUMAN
Homo sapiens, Enrichr library RummaGEO DrugPerturbations 2025

Study: GSE95077
Set type: genes differentially expressed after treatment with a drug or compound
Resource: https://rummageo.com/

Up-regulated or higher (592):
ABCB10, ABHD13, ABHD2, ABITRAM, ABLIM1, ACAP1, ACAP2, ACTL8, ACTR2, ACTR6, ACY3, ADAMTS20, ADCK2, ADGRV1, AFG2B, AGPAT4, AIM2, AK1, ALDH2, ANGPT1, ANKDD1A, ANXA11, APBB1, APH1B, AQP3,
ARHGAP15, ARHGEF3, ARHGEF6, ARHGEF7, ARL6IP1, ARL8B, ARMC10, ARPC1A, ARPC3, ASB6, ASCC1, ASS1, ATP1A3, ATP23, ATP2B1, ATP2B4, ATP5MJ, ATXN7L3B, B4GALT1, BAG5, BAIAP2L1, BCL7A, BHLHE41, BICDL1, BLNK,
BLOC1S6, BLVRA, BMPR1A, BNIP2, BROX, BUD31, C11orf58, C12orf75, C1orf198, CALCOCO2, CAPN2, CAPZA2, CARD11, CARNMT1, CASD1, CAV1, CBY1, CCDC110, CCDC88C, CCNC, CCNDBP1, CCNY, CCNYL1, CD300A, CD37,
CD38, CD53, CD9, CDA, CDC16, CDC42EP3, CDH8, CEP128, CFAP161, CFAP92, CFH, CFLAR, CHAMP1, CHCHD3, CHMP7, CIPC, CIZ1, CKAP4, CLDN15, CLIC4, CLIP1, CNKSR2, CNOT2, CNRIP1, CNST,
COG5, COL28A1, COL6A3, CORO2A, COX7B2, COXFA4L2, CPNE9, CPPED1, CPSF2, CRBN, CREB3L2, CRK, CRTC3, CSAG1, CSAG3, CSNK1E, CTAG2, CTDSP1, CTPS2, CTSZ, CUL2, CUL4A, DAB2IP, DAPP1, DDAH1,
DENND1C, DENND5B, DENR, DFFA, DHRS7, DMD, DMKN, DMPK, DMRT3, DMTF1, DMXL2, DNAJB2, DNAJC2, DNAL1, DNMBP, DOCK11, DOCK2, DOCK8, DPP8, DRC9, DYNC1I1, ECHDC1, EDEM1, EEIG1, EFCAB12,
EGLN1, EIF2AK4, EIF2S1, EIF2S2, ELP4, EMC4, ENPEP, EPB41, EPB41L4B, EPB41L5, EPCAM, ERCC5, ERH, ERP29, ESYT1, ETS1, EXOC4, FAAH2, FAM120C, FAM133B, FAM184A, FAM199X, FAM204A, FAM78A, FAM9B,
FASTKD4, FBXL4, FBXO11, FBXW8, FCF1, FCHSD2, FERMT3, FLNB, FRA10AC1, FUBP3, FZD7, GAGE12C, GAGE12D, GAGE12H, GALNT6, GAS7, GCC2, GDAP1, GDF7, GKAP1, GLYR1, GM2A, GNB2, GNG10, GOLGA8B,
GOLGA8O, GOLT1B, GOPC, GPHN, GPSM3, GPX7, GRB10, GRHL1, GSPT2, GSR, GSTP1, GTF3C4, GTF3C5, GTSF1, GXYLT1, H2AZ2, H4C15, HABP4, HBA1, HINT3, HNRNPK, HOXA10, HOXA3, HOXA4, HOXA5,
HOXB3, HOXB4, HOXB6, HOXB7, HOXB8, HOXC4, HOXD3, HRK, HSD17B4, HTR2C, IDS, IFI16, IFNGR2, IFRD1, IFT20, IFT57, IKZF1, IL6R, INHBE, INPP5A, INPP5K, IPO5, IRAG2, IRF2BP2, ISCA2,
ITGA5, ITM2C, JAK2, JAKMIP3, JDP2, KAT7, KCNA3, KCNH8, KCNMB4, KDM2B, KHNYN, KIF5B, KLF8, KLHL6, KRR1, KRT8, LAMP1, LBR, LLPH, LNP1, LOC102724023, LONP1, LRP12, LRRC34, LRRC38,
LSM8, LTB, LUZP4, LYPD6B, MAGEA12, MAGEA3, MAGEH1, MAP3K21, MAP4K4, MAPK13, MBNL3, MEIS2, MEOX1, MEST, METTL2B, METTL3, METTL6, MEX3C, MGAM, MIS18BP1, MKLN1, MKRN3, MRFAP1, MRPS24, MRPS33,
MTA1, MTPN, MTSS1, MYEF2, MYH10, MYH13, NAA25, NAA35, NAALADL1, NAIF1, NBPF3, NCOA7, NDUFA1, NDUFA5, NEK9, NEO1, NGRN, NKAP, NR1D2, NR4A1, NRN1, NT5C2, NUP133, NUTM2E, NXPE3,
NXT2, OAS2, OGFRL1, OLFML2A, OR8G5, OSBPL8, OTUD5, PAIP2B, PANK1, PAPOLA, PARN, PARP11, PARP6, PAX9, PBX2, PCGF5, PCID2, PCNP, PCNX2, PDCD7, PDE1B, PDE9A, PFKFB2, PGM2L1, PHF8,
PHKA1, PHYH, PIGH, PIK3AP1, PILRB, PITHD1, PLCXD1, PLPPR3, POGLUT3, POLR2J, POT1, PPAN-P2RY11, PPARA, PPFIBP2, PPIA, PPM1H, PPP1CC, PPP1R26, PPP1R9B, PPP2R2A, PPP4R3A, PPP6C, PRKCZ, PRKD3, PRNP,
PRR29, PRRC2B, PRSS2, PRXL2A, PRXL2C, PTPN6, PTTG1IP, QKI, QRSL1, RAB14, RAB25, RAB4A, RAD23B, RALA, RALGPS2, RAP1B, RAPGEF1, RASGRP2, RASSF8, RBM38, RCAN3, REL, RELA, REPS2, RFPL4B,
RFX7, RHOF, RHOQ, RIC1, RIN2, RINT1, RIOX1, RIPK3, RMND5A, RNF135, RNF187, RNF41, RPAP3, RPE, RPL36A, RPL41, RPL7L1, RPL9, RPS4X, RSL24D1, S100A10, S100A4, S100A6, SAFB, SAMHD1,
SASH3, SCAF11, SCCPDH, SCRN1, SELPLG, SEPTIN1, SEPTIN14, SERPINF1, SET, SETD1B, SETD3, SF1, SFT2D1, SH2D3C, SH3BP5, SHLD2, SHTN1, SIX1, SKAP1, SLC16A9, SLC25A38, SLC30A4, SLC35A1, SLC38A1, SLC43A3,
SLC44A5, SLC8B1, SLCO1A2, SLFN11, SLK, SMAD3, SMPD1, SNRPN, SNX1, SNX6, SOCS2, SORT1, SOX5, SPINT2, SPMIP4, SPOCK2, SPTLC1, SRP9, SRPK2, SRSF8, SRSF9, STAT5A, STAU1, STC2, STIM1,
STK17A, STK24, STK4, STMP1, STPG1, STX3, STX7, STXBP1, STXBP6, SYPL1, TAC4, TARBP2, TBX21, TCAF1, TES, TEX9, TFCP2, TFEB, TGFBR1, TIMCC, TIMP1, TM9SF2, TMBIM4, TMEM115, TMEM168,
TMEM209, TMEM242, TMEM243, TMEM268, TMPO, TNFAIP8, TNFRSF10A, TNFRSF10B, TNFRSF1A, TNFRSF25, TP53, TPTE, TRABD2A, TRAF4, TRIM24, TRIM4, TRPC1, TRPM7, TSPAN33, TSPYL1, TTC28, TTC39B, TTLL11, TUBGCP3, UBAC2,
UBE2I, UBE2R2, UPF3A, UPP1, UQCC1, USP33, UTP14C, UTP18, UTS2, VAMP3, VPS33A, VPS52, WARS1, WAS, WASF3, WDR45, WDR72, WDR91, WNT3, XAGE1A, YAE1, YAF2, YIPF4, YWHAE, YY1,
ZBTB18, ZBTB44, ZC3H14, ZDHHC11, ZFP37, ZFP69B, ZNF117, ZNF140, ZNF195, ZNF212, ZNF251, ZNF254, ZNF257, ZNF275, ZNF3, ZNF30, ZNF300, ZNF302, ZNF320, ZNF391, ZNF493, ZNF502, ZNF510, ZNF555, ZNF558,
ZNF605, ZNF626, ZNF641, ZNF655, ZNF728, ZNF740, ZNF746, ZNF770, ZNF786, ZNF792, ZNF800, ZNF84, ZNF844, ZNF862, ZNG1A, ZNG1E, ZYX

Down-regulated or lower (1094):
AADAT, AARS2, ABCA5, ABCC1, ABCC10, ABCC4, ABHD12, ABHD14B, ABHD16A, ABR, ACAD9, ACADVL, ACD, ACLY, ACSL1, ACSL5, ACTG1, ACTN1, ACTN4, ADA, ADAM23, ADAM9, ADAMTS17, ADARB1, ADAT1,
ADCY9, ADGRA3, ADGRE1, ADGRE2, ADGRG5, ADORA2A, AFF1, AFMID, AGO1, AGTRAP, AHCY, AHCYL1, AHR, AHRR, AK2, AK4, AKR1A1, ALDOC, AMPD2, ANAPC11, ANK3, ANKFY1, ANKH, ANKMY2, ANKRD12,
ANKRD27, ANKRD29, ANKRD30A, ANKRD33B, ANXA4, ANXA6, AP1B1, AP2S1, APEH, APELA, APMAP, APP, ARFRP1, ARHGAP10, ARHGAP17, ARHGAP18, ARHGAP6, ARHGDIA, ARHGEF26, ARK2C, ARL10, ARL4A, ARMC1, ARMCX5, ARPC2,
ARPC5, ARRB2, ASF1B, ASH2L, ASMTL, ASXL3, ATOX1, ATP10D, ATP1A4, ATP2C1, ATP5F1A, ATP5PD, ATPAF1, ATPAF2, AUTS2, B4GALT2, B4GALT6, B4GALT7, BCAR1, BCAT2, BCKDK, BCR, BMP7, BORCS8, BRD3OS,
BTBD3, BTF3L4, BTG3, BTN2A2, BTN3A1, BZW2, C1orf21, C1R, C3orf52, C3orf80, C4B, C8orf88, CA10, CALHM1, CALM3, CALN1, CAMK2G, CAPNS1, CARD16, CARHSP1, CASP1, CASP4, CBX3, CC2D1A, CC2D1B,
CCDC141, CCDC85C, CCDC88A, CCL3L1, CCNE2, CCZ1B, CD200R1, CD247, CD48, CD6, CD74, CD82, CD8B2, CD96, CDC25B, CDC42SE2, CDC45, CDCA7L, CDH24, CDHR1, CDK14, CDK20, CDKN2C, CDON, CDYL2,
CEACAM21, CEBPA, CECR2, CELSR1, CENPM, CENPT, CES2, CFDP1, CFH, CGREF1, CHD1L, CHD3, CHEK2, CHMP6, CHN1, CHRNA3, CHRNA5, CHSY1, CHTF8, CIAO2B, CIBAR1, CITED4, CKLF, CLEC7A, CLIC1,
CLIC2, CLSPN, CMIP, CMPK1, CMTR1, CNTLN, CNTNAP1, CNTROB, COCH, COG4, COL19A1, COL27A1, COLGALT1, COLGALT2, COMMD8, COPE, COPS3, COQ9, COX10, COX8A, COXFA4, CPE, CPNE4, CPOX, CPQ,
CPSF1, CPT2, CPXM1, CRAT, CRY1, CRYBA2, CRYBB1, CRYBG1, CSDE1, CSPP1, CTC1, CTDSPL, CTHRC1, CTSC, CTTNBP2, CTXN1, CTXN3, CXADR, CXXC1, CXXC4, CYB561D1, CYB5R5, CYBC1, CYBRD1, CYFIP1,
CYRIB, CYSTM1, CYTH1, CYTH2, CYTH3, CYTL1, DAGLB, DAPK1, DCXR, DDB1, DDX19A, DDX41, DDX42, DDX43, DDX5, DECR1, DELE1, DENND5A, DEPP1, DHCR24, DHCR7, DHFR, DIAPH1, DIPK1B, DLG5,
DLGAP3, DMRTA1, DNAAF5, DNAJC1, DNAJC15, DNM3, DNMT3A, DNPEP, DOC2B, DOCK4, DOCK5, DOCK9, DPEP2, DPH1, DPP3, DPYD, DRAP1, DRC4, DRG2, DSCC1, DUS2, DUSP10, DUSP6, DYNC2I2, E2F2,
ECH1, EDC4, EEF1A1, EEF1B2, EFNA3, EFNB1, EFNB2, EHMT2, EIF2AK1, EIF2AK2, EIF2B3, EIF3B, EIF3C, EIF4A2, EIF4EBP3, EIF6, ELAC2, ELF3, ELL2, ELOVL5, ELOVL6, ELP2, EMB, EMP2, ENC1,
ENO1, ENOSF1, ENTPD6, EPB41L1, EPHA3, EPHA5, EPHX2, EPSTI1, ERAP1, ERI1, ERI2, ETFB, ETNPPL, EVI2B, EVL, EXOC3, EXT2, EYA1, F2R, F2RL3, FA2H, FADS2, FAM107B, FAM111B, FAM114A2,
FAM162A, FAM168A, FAM169A, FAM174B, FAM241A, FANCI, FAR2, FARP1, FASN, FAT1, FBN1, FBXW9, FDFT1, FDPS, FECH, FERMT1, FGFR1, FGFRL1, FHOD1, FLNA, FMNL1, FMNL3, FOXO6, FPGT, FRMD4B,
FUCA1, FUCA2, FUOM, FUT8, FYCO1, FYN, FZD6, FZD8, GADD45A, GALE, GALK1, GALM, GALNT11, GALNT15, GAMT, GANAB, GAPDH, GAS1, GAS2, GATA2, GATB, GBA1, GCAT, GCNT1, GCSAM,
GDF11, GFOD2, GFUS, GGA2, GGH, GGT1, GINS4, GJB6, GLB1, GLCCI1, GLDC, GLG1, GLIS1, GLRB, GLRX, GLUL, GLYCTK, GNA12, GNB4, GNG12, GNL2, GNL3, GNPDA1, GNPDA2, GOT2,
GPAT2, GPD2, GPR150, GPR27, GPR55, GPR68, GPRASP1, GPRASP2, GRB14, GREB1, GRIA4, GRK6, GRSF1, GSTM2, GSTO1, GSTT1, GTPBP2, GUCD1, GUCY1B1, GYS1, H1-0, HAP1, HAUS1, HDAC9, HDHD5,
HDLBP, HDX, HECTD3, HENMT1, HERC5, HEXB, HLA-A, HLA-DMA, HLA-DMB, HLA-DOA, HLA-DPA1, HLA-DQA1, HLA-DQB2, HLA-DRA, HLA-DRB1, HLA-DRB3, HLTF, HMGCS1, HMGN5, HMX2, HOMER1, HOMER3, HPCAL1, HRH2, HSD17B12,
HSD17B8, HSPA4L, HSPA5, HYI, IAH1, IBTK, ICA1, IDH2, IDI1, IFTAP, IGF1, IGF2BP2, IGFBP3, IGFBP4, IGFBPL1, IGLL5, IKZF4, IL10RA, IL17RB, IL1RAP, IL2RG, IL32, IL6ST, IMPDH2, INPP4A,
IQGAP3, IRS2, ISL1, ITFG1, ITGA8, ITGAL, ITGB3BP, ITGB7, ITGB8, ITM2A, ITM2B, JADE2, JAKMIP1, JAKMIP2, JAZF1, JPT1, KAT14, KATNB1, KCNAB2, KCNJ2, KCNK13, KCTD1, KCTD12, KDM5B, KHDRBS3,
KIAA1549L, KIF1C, KIFC3, KIT, KSR1, L3MBTL4, LAD1, LAIR1, LAMC1, LAMP5, LAPTM4B, LAPTM5, LDHA, LDLR, LEF1, LEPROT, LIMA1, LIMK1, LIX1L, LLGL1, LMAN2, LMBR1, LMNA, LOC102724560, LOC112694756,
LONRF3, LPIN1, LRIG1, LRP1B, LRP3, LRP8, LRRC41, LTBP1, LURAP1L, LUZP1, MACF1, MACROD1, MAD1L1, MAFK, MAGEA6, MAGI3, MAML2, MAMLD1, MAN2A1, MAN2C1, MANF, MAP2K6, MAP3K20, MAP3K3, MAP7D1,
MAPK3, MARCKSL1, MAST2, MATCAP1, MBD1, MBNL1, MBTPS1, MCCC2, MCM10, MCM3, MCTP1, MCUB, MECOM, MECR, MED15, MEF2C, MEGF9, MEOX2, METAP2, MFHAS1, MGAT5, MGST1, MGST3, MICU3, MIER2,
MINDY1, MINK1, MITF, MKNK1, MKS1, MLLT1, MMAB, MMP24OS, MMRN1, MOCS1, MORC1, MOV10, MPRIP, MPZ, MRPL12, MRPL36, MRPL45, MSMO1, MTA3, MTCL1, MTMR4, MTSS2, MUSK, MYCBP, MYCBP2,
MYCN, MYO19, MYO1D, MYOM2, NACC1, NACC2, NAGA, NALF2, NASP, NBAS, NBPF4, NBPF8, NCAM2, NCAPD3, NCDN, NCKAP1, NCKIPSD, NCOA3, NCS1, NDST1, NDUFAF8, NDUFS2, NDUFV1, NDUFV2, NECAB1,
NECTIN1, NECTIN3, NEDD4L, NEIL2, NETO2, NEU3, NEXMIF, NFIX, NIBAN1, NKX1-2, NLGN1, NMRAL1, NMU, NNT, NOB1, NOCT, NOL3, NOMO1, NOMO2, NOTUM, NPL, NPLOC4, NR3C2, NRARP, NRCAM,
NRDC, NRP2, NRSN2, NRXN1, NSUN4, NTRK3, NUB1, NUDT1, NUDT11, NUDT12, NUDT3, NUMA1, NUP188, NUP54, NUTF2, OAF, OAZ1, OGFOD3, OSBP2, OSBPL1A, OSTC, OTUB2, OTULINL, OXCT1, OXR1,
OXSR1, P2RY1, P2RY8, P4HA1, P4HB, PABPC1, PABPC4, PAFAH2, PAG1, PAICS, PALLD, PARM1, PARP14, PARVB, PCDH18, PCDH20, PCDH7, PCDH9, PCDHB11, PCGF2, PCLAF, PCSK6, PCYOX1L, PDGFC, PDGFRL,
PDIA5, PDIA6, PDP2, PDPR, PDXK, PEX26, PEX6, PF4V1, PFKFB3, PFKL, PFKM, PFKP, PFN1, PGAM4, PGK2, PGM1, PGM2, PGRMC2, PHKB, PHLPP1, PHTF1, PIAS2, PIAS3, PIGM, PIGN,
PIGT, PIK3R2, PINX1, PIP4P2, PITPNB, PKM, PKN3, PKP2, PLCXD2, PLD6, PLEK, PLEKHG4, PLOD1, PLOD2, PLP2, PLXDC2, PMVK, PNPO, POLA2, POLD3, POLR1A, POLR3G, PON2, POTEF, POU2AF1,
POU2AF3, POU4F1, PPA2, PPCDC, PPDPF, PPFIA2, PPIC, PPIL2, PPP1R16B, PPP1R21, PRDM13, PRDM5, PRDX1, PRDX5, PRG2, PRKCA, PRKCB, PRMT6, PRNP, PROK2, PRR16, PRRG4, PRTFDC1, PSMA8, PSMB10,
PSMB9, PSMG3, PTDSS1, PTGER4, PTHLH, PTMA, PTPMT1, PTPN13, PTPRF, PTPRJ, PVR, PWP2, RAB11FIP1, RAB11FIP5, RAB30, RAB32, RAC2, RAD54L, RASSF4, RB1, RBBP4, RBBP9, RBFA, RBFOX2, RBL2,
RBM11, RBM47, RCBTB2, RCC1L, REEP5, REXO5, RFFL, RFLNB, RFTN1, RFX5, RGPD2, RGS9BP, RHOBTB1, RHOC, RHOH, RIC8B, RMI2, RNASE1, RNASEL, RNASET2, RND3, RNF11, RNF138, RNPEP, ROBO1,
RORA, RPA3, RPN2, RPP25, RPS6KB1, RPSA2, RRAS2, RRM1, RRM2, RTEL1, RTN4RL2, RUFY4, RUMY3, RUSC1, RXRA, SAE1, SAMD12, SAMD9, SAMD9L, SAMSN1, SATB2, SCD, SCNN1B, SDAD1, SDC1,
SDC4, SDHA, SEC14L3, SEC23B, SEC24D, SEC61A1, SELENOT, SELENOW, SEMA6D, SEPTIN11, SEPTIN8, SEPTIN9, SERAC1, SERBP1, SERPINB8, SFMBT2, SGCB, SGCE, SGPP2, SGSH, SGSM2, SH2D2A, SH3RF1, SHC1, SHMT1,
SHOX2, SHROOM3, SIDT2, SKIC2, SLBP, SLC10A7, SLC16A3, SLC1A4, SLC20A1, SLC25A1, SLC25A11, SLC25A15, SLC25A20, SLC26A6, SLC35D1, SLC35D4, SLC37A4, SLC39A11, SLC39A6, SLC40A1, SLC41A1, SLC41A3, SLC43A1, SLC45A4, SLC49A3,
SLC4A4, SLC6A4, SLC7A2, SLC9A3, SLC9A9, SLIT3, SMAD1, SMAP2, SMARCA1, SMARCA4, SMCO4, SMIM44, SMPDL3A, SNAI2, SNCA, SNX13, SNX18, SNX5, SNX8, SOAT1, SOAT2, SORD, SORL1, SP8, SPARC,
SPC24, SPECC1, SPG7, SPIB, SPOCK3, SPRY2, SQLE, SREBF2, SSR1, SSR3, ST3GAL2, ST3GAL3, ST3GAL4, ST3GAL6, ST8SIA2, STAMBP, STAP2, STAT1, STEAP1, STEAP1B, STK32B, STMN1, STOM, SUGCT, SULF2,
SUMO2, SUSD5, SUV39H2, SVIP, SYBU, SYCP2, SYNC, SYNDIG1, SYNGR2, SYNM, SYT10, SYTL3, TAFA2, TAGAP, TBC1D17, TBCD, TBL1X, TBX15, TBX3, TCF25, TCN2, TCTN3, TEAD4, TESC, TFAP2A,
TGFBI, TGFBR2, THNSL1, TIMP2, TJP2, TK1, TMA16, TMCC3, TMEM106B, TMEM106C, TMEM132A, TMEM132E, TMEM14A, TMEM255A, TMEM273, TMEM63B, TMEM64, TMEM94, TMPRSS11A, TMSB4X, TMX3, TNFRSF1B, TNFRSF21, TNPO2, TNS3,
TOP1MT, TP63, TP73, TPD52L1, TPGS2, TPI1, TPM3, TPM4, TRADD, TRAF3IP3, TRANK1, TRAP1, TRAPPC9, TRIM16, TRIM5, TRIM72, TRIP10, TRIP13, TRPS1, TSPAN5, TSPAN9, TTC19, TTC39C, TTF2, TTYH2,
TUBB, TXNDC17, TYK2, TYMS, UAP1, UBAP2L, UBE2L6, UBE3C, UBQLN4, UMAD1, UMPS, UNC13B, UNC13C, UNC5D, UQCRC1, UQCRC2, UQCRH, URB1, USP22, USP6NL, UTP3, UXT, VARS1, VAT1, VAV1,
VAV3, VDAC1, VDAC3, VGLL4, VPS28, VWDE, WDFY2, WDR1, WLS, WNT5B, WSB2, WWC3, WWOX, XK, XPNPEP1, XPO5, XPO6, YBX1, YBX3, YEATS2, YIF1B, YWHAG, ZBTB47, ZBTB7B, ZC2HC1A,
ZC4H2, ZCCHC14, ZEB2, ZIC2, ZMYM1, ZNF132, ZNF155, ZNF233, ZNF234, ZNF324B, ZNF512, ZNF512B, ZNF584, ZNF629, ZNF703, ZNF778, ZNF804A, ZNF880, ZWINT
